Gene list: A549 TMP195 10UM 24H
Species: Homo sapiens
Database: Enrichr library Sciplex Drug Perturbation Signatures 2025
Set type: genes differentially expressed after treatment with a drug or compound
Resource: https://jaspar.elixir.no/

Up-regulated or higher (500):
ABHD12 ABI2 ACTG1 ACTN4 ADAM17 ADAM9 AFF1 AGO3 AGR2 AHCY AHNAK AK1 AKR1C2 ALCAM ALDH1A1 ALG8 AMOTL1 ANAPC11 ANKRD28 ANXA1 ANXA2 ANXA4 ANXA6 AP1S3 AP2S1
ARHGAP11B ARHGAP12 ARHGAP26 ARHGEF12 ARMH3 ASXL2 ATP1B3 ATP6V1C1 ATXN10 AVPI1 BAZ2B BCL2L1 BICRAL BLMH BLTP2 BRCA2 BRD10 BRIP1 BSG BTBD7 CACYBP CALR CALU CAMSAP2 CANX
CAPZB CBFB CC2D1A CCDC159 CCDC186 CCDC57 CCNT1 CCT2 CCT7 CD63 CD81 CDK5RAP2 CDK6 CDKN1B CEACAM6 CELF1 CEMIP CENPE CENPF CEP128 CEP192 CFH CHD3 CHD4 CHD8
CKAP4 CKAP5 CLASRP CNOT10 CNTN1 CNTRL COL5A2 COPB2 COPG2 COX6A1 COX7A2 COX8A CPA6 CSNK2A2 CTBP2 CUEDC1 CUL1 CXXC5 CYB5B CYBA CYP20A1 CYRIB DCTN1 DDTL DDX52
DEPDC5 DIAPH1 DLG1 DLGAP3 DNAJC1 DNASE1L1 DNM1 DNM2 DNMT1 DOCK5 DSCAM DSCAML1 EAPP EARS2 EDA EEF1D EIF2B3 EIF2S3 EIF4G2 EIF5AL1 ELF3 EP400 EPB41L1 EPDR1 ERGIC1
ERH ERN1 ESYT2 EXOC4 EXT1 EZH2 FADS2 FAF2 FAM174B FARP2 FBXL18 FBXO16 FGG FKBP5 FLNA FOXK1 FUT8 FZR1 G3BP1 GABPB2 GAPDH GARRE1 GATA3 GCLM GDI2
GDNF GGA2 GIGYF2 GKAP1 GLIS3 GMDS GOLGA1 GOLGA8B GON4L GOSR1 GPATCH2L GPC6 GPRC5A GPS2 GPX2 GRB2 GRIN2D GTF3C2 HADHA HAT1 HIVEP1 HM13 HMG20A HMGB1 HMMR
HNRNPA2B1 HNRNPC HNRNPD HNRNPF HNRNPR HNRNPUL1 HSP90AA1 HSP90B1 HSPA5 HUWE1 IER5L IGF2BP3 IKBKB INCENP INO80 INVS IPO9 ITGA3 ITGA6 ITSN1 JMJD1C KANSL1 KDM2A KDM2B KIF11
KIF13B KIF14 KIF15 KIF2A KIF5B KLF5 KNTC1 KPNB1 KRT18 KRT8 KRT81 LAMB1 LARP1 LARP4 LARP4B LATS2 LMAN2 LOC112694756 LRCH1 LRP8 LRRFIP1 MAD1L1 MAML3 MAP2K1 MAPK6
MARCHF7 MARCKS MARK3 MBNL1 MBTD1 MCMBP MDN1 MED13 MEIS2 MELK MGA MGAT5 MGST3 MIA3 MIB1 MICU1 MKI67 MLLT3 MPHOSPH9 MRPL12 MSH6 MSN MTCL1 MTDH MTUS1
MUC13 MYO1E MYO5C MYRF MZT2A NAA35 NAA38 NAMPT NAP1L1 NCAPD2 NCAPG2 NCOA2 NCOR2 NDUFAF2 NEDD4 NETO2 NFAT5 NIPBL NME1 NME4 NOLC1 NONO NOTCH3 NPLOC4 NPM1
NQO1 NR2C2 NR3C1 NR6A1 NSD2 NSMCE2 NT5C2 NTAQ1 NUP153 OPN3 OS9 OSBPL9 OSMR PABPC1 PACS1 PAFAH1B1 PALLD PALS1 PARN PAWR PCED1B PDE7B PDE8A PDGFD PDIA6
PDLIM5 PDPR PDSS2 PEX26 PHACTR4 PHF20 PHLDB2 PIBF1 PIGL PIK3CB PKM PLPP2 PLXNB2 PNKP POC1B POLR2A PPP1R10 PPP1R21 PPP2R5C PPP2R5E PRAG1 PRDX1 PRIM1 PRKAA1 PRKAG2
PRKD3 PRKRA PRKRIP1 PRMT3 PRPF4 PRR11 PSMD1 PSMD11 PSME4 PTEN PTPN4 PUM1 PUM3 PYGB RAB10 RAB27B RAB35 RABEPK RAD51B RASAL2 RBM47 RCOR1 RERE REX1BD RHOBTB1
RNASEH1 RNF114 RNF38 RPL21 RPL23A RPL26 RPL27 RPL30 RPL31 RPL36A RPL37A RPL4 RPL8 RPLP1 RPLP2 RPN2 RPS2 RPS3 RPSA RSPO3 S100A11 S100A4 SCFD2 SEC11A SEC23IP
SEC61A1 SEPTIN9 SERF2 SETD1A SETD1B SETD2 SF3A3 SGO2 SH3GL1 SHLD1 SIK3 SLC19A1 SLC1A5 SLC22A3 SLC25A2 SLC39A10 SLC39A11 SLC41A2 SLC44A1 SLC7A11 SLC7A5 SLC9A7 SMIM14 SMURF1 SMYD3
SND1 SNRPA1 SNRPB SNRPD2 SNX6 SPAG9 SPATS2 SPOP SPSB1 SRRT SSR1 ST6GAL2 STAM2 STOX2 STXBP1 SUMO1 SUPT5H SYNGR2 TADA2A TAF15 TAF6L TANGO6 TASOR TBC1D5 TCF12
TCF7L2 TDRD3 TENM1 TESC TGIF1 TGOLN2 THADA TJP1 TM4SF1 TM4SF4 TMC5 TMEM167A TMEM245 TMEM59 TMPO TMSB10 TMTC2 TMX2 TOP2A TOR1AIP1 TOX3 TPM3 TPX2 TRAM2 TRIM56
TSR1 TUBA1B TUBA1C TUFM TXN2 TXNRD1 UBAC2 UBE2G1 UBE2L3 UBE2O UBE2S UBTF UGDH UGGT1 UHRF2 UPF2 UQCRC2 USP13 USP15 USP3 USP37 USP49 USP7 UTP6 VARS1
VCL VMP1 VPS13B WASHC5 WDFY1 WDHD1 WDR33 XPO1 YIPF5 YLPM1 YTHDF3 YWHAE YWHAZ ZC3HAV1 ZDHHC17 ZDHHC21 ZFR ZMYND8 ZNF121 ZNF124 ZNF217 ZNF500 ZNF680 ZNRF3 ZRANB2

Down-regulated or lower (500):
ABCC2 ABCC3 ABL2 ABTB3 ACACB ACAP2 ACIN1 ACSL3 ADGRG6 AGAP1 AHCYL1 AK3 AKAP13 AKT3 ALDH3A1 ALS2 ANKIB1 ANKLE2 ANKRD11 ANKRD26 ANKRD44 ANXA11 AOPEP AP2A2 APP
AREG AREL1 ARFGEF1 ARFGEF2 ARHGEF28 ARHGEF3 ARIH1 ARL15 ARL4C ARL6IP6 ARPC2 ASAP1 ASAP2 ASPH ATG10 ATP1B1 ATRX ATXN2 AUTS2 AVL9 AXL BAIAP2L1 BASP1 BAZ1B BFAR
BICD1 BICDL1 BLVRB BMPR1B BMPR2 BPNT2 BRAF BRD4 C5 CA12 CACNA1D CACNB4 CACNG8 CALD1 CAMK1D CAMKMT CARNMT1 CASK CCDC146 CCDC91 CCSER2 CDC42BPA CDK13 CDKAL1 CENPP
CEP290 CERS6 CFAP36 CFDP1 CHD9 CHPT1 CHST11 CKS2 CLIP2 CLMN CNKSR2 CNKSR3 CNNM1 CNST CNTNAP3 CNTNAP3B COA1 COP1 CP CPEB2 CPLANE1 CRIM1 CSDE1 CSGALNACT1 CSPP1
CSTPP1 CTNNA1 CTSB CYP24A1 DCAF5 DDX46 DENND4A DFFA DHX32 DIP2B DIP2C DNAAF9 DNAJC11 DPY19L1 DPYSL2 DSG2 DSPP DST DTNB ECT2 EEF2K EGFR EGLN1 EHMT1 EIF4EBP1
EIF5B ELK4 EPC1 EPHX1 EPN2 EPS8 ERC2 ERCC1 ETF1 ETNK1 EXOG FAM193A FAM222B FAM91A1 FBL FBXL20 FBXO11 FBXO17 FBXW11 FN1 FNBP4 FNDC3B FOSL1 FOXK2 FRK
FRMD5 FTH1 FUCA2 G3BP2 GBE1 GLS2 GLYR1 GNB1 GNB5 GOLGA4 GOLM1 GOLM2 GPCPD1 GPR135 GPRIN3 GRAMD1A GRN HDLBP HECTD1 HECTD4 HERC4 HGSNAT HIP1 HIPK2 HLCS
HMGCS1 HSPA9 IDH1 IGF2BP2 IGFBP4 ILKAP INSR ITGA2 ITGB1BP1 ITGB5 JUP KCTD3 KDELR1 KDELR2 KDM5A KDM5B KIF13A KMT2E KRT7 KYNU L2HGDH LANCL1 LASP1 LDLRAD4 LIPH
LITAF LLGL2 LMNA LPAR1 LPGAT1 LPP LRIF1 LRIG1 LRIG2 LRMDA LURAP1L MAGI2 MAML2 MAN2C1 MAP1B MAP2K2 MAP3K14 MAP3K20 MAP3K21 MAP3K9 MAP4K3 MBNL2 MCM9 MCPH1 MDM2
MED13L MEF2A MEGF9 MINK1 MKLN1 MLPH MROH1 MRPL13 MRTFA MTA3 MYO10 MYO19 MYOF NBAS NBR1 NCEH1 NCKAP1 NCOA6 NCOA7 NCOR1 NECTIN3 NF1 NFIA NIPSNAP1 NPAS2
NPAT NR1D2 NRG1 NRP1 NTN4 NTRK3 NUDCD3 NUFIP2 NUMB OPHN1 PACSIN2 PAPPA PARD3 PARD3B PARP4 PATJ PCDH9 PCDHB16 PDCD4 PDE10A PDE4B PDE4D PDS5A PDS5B PDXK
PDZD8 PER2 PGAP2 PGRMC2 PHB2 PHGDH PHLPP1 PICALM PITRM1 PKP4 PLCD3 PLCXD3 PLD3 PLD5 PLEKHA5 PMEPA1 PNISR POTEF PPIG PPM1H PPP3CA PPP4R1 PREPL PRKCA PRKD1
PRKD2 PROC PRPF3 PRR14L PSD3 PSMD12 PTBP3 PTGR1 PTK2 PTPRF PTPRG PTPRK PVR RAB11FIP3 RAB28 RAB31 RAB7A RAD54L2 RAI1 RAI14 RALGAPA1 RALGAPB RALY RAN RAP1B
RAP1GAP2 RAPH1 RASA2 RB1CC1 RBFOX2 RBM41 RBM5 RCAN3 RDH11 RDX REEP3 RFX7 RHOF RICTOR RILPL1 RNF103-CHMP3 RNF145 RNF213 ROCK2 RORA RPH3AL RPL13A RPL15 RPL27A RPL32
RPL38 RPL7 RPRD2 RPS11 RPS12 RPS14 RPS21 RPS6 RPS6KB1 RPS8 SCD SDCCAG8 SEL1L3 SELENOI SELENOS SERPINE1 SETD7 SETX SEZ6L2 SFTPA2 SGCD SH2D4A SH3D19 SH3PXD2B SH3RF1
SHANK2 SHTN1 SIPA1L1 SIPA1L3 SKIL SLC16A4 SLC23A1 SLC25A37 SLC35F3 SLC38A1 SLC38A10 SLC6A6 SLC7A1 SLIT3 SMAD2 SMC1A SMC6 SMG1 SOS1 SQSTM1 SREBF1 SRPK2 SSH2 ST3GAL2 STARD7
STAT3 STK39 STT3B STX5 STX8 SUCLG2 SUMF1 SUPT6H SYNGAP1 SYNJ2 SYT1 SYT17 TAB2 TACC1 TAF3 TAOK1 TAPBP TATDN1 TAX1BP1 TBC1D8 TBCA TBL1X TC2N TCERG1 TENT2
TET3 TFG TFPI TGFB2 TGFBR3 THOC2 THSD7A TM4SF20 TM7SF3 TMCC1 TMEM156 TNFRSF10B TNRC6B TP53 TPM1 TPM4 TPR TRAF3 TRAPPC10 TRAPPC8 TRAPPC9 TRERF1 TRIO TRNP1 TRPM7
TSC22D1 TSPAN14 TTC28 TTC3 TXLNG UACA UBAP2 UBASH3B UBC UBE2D3 UBE2R2 UBE2V2 UBL4A UBR1 UIMC1 UQCRH URI1 USP12 USP14 USP34 USP53 UTY UVRAG VIM VPS35L
WARS1 WDR43 WDR73 WWC1 WWOX WWTR1 XPO4 YIPF4 YME1L1 YWHAQ YY1 ZBTB20 ZBTB38 ZBTB4 ZBTB7A ZCCHC2 ZFHX3 ZKSCAN1 ZMAT4 ZMPSTE24 ZMYM2 ZMYM5 ZNF367 ZNF438 ZSWIM6
